# 6hr naphthyl isothiocyanate

Organism: Rattus norvegicus
Source: Enrichr library TG GATES 2020
Set type: genes differentially expressed in rat or human cells and tissues after a compound
Resource: https://toxico.nibiohn.go.jp/english/

Genes (274):
Hdhd3, Rapgef4, Atp1b1, Acat2, Chmp4c, Herc3, Cryz, Frk, Gypc, Daam1, Hes6, Ppan, Vnn1, Plxna2, Ppargc1a, Rsrp1, Ldaf1, Tgm2, Hykk, Esrrg, Ndufaf4, Srxn1, Hmgcs1, Ift25, Zfp84,
Nek1, Cobl, Igfbp1, Smad7, Map3k20, Nox4, Trim24, Nfe2, Slc19a2, Fgfr3, Wdr43, Itga7, Slc22a5, Mbnl2, Gpcpd1, Ca3, Cped1, Sec14l2, Dnaaf9, Mrpl47, Lox, Pabpc1l2a, Pmepa1, Shank2, Rrp12,
Upf2, Large1, Tmem268, Fgf21, Kank2, Grem2, Bcl2l1, Mafb, Dhrs3, C4h2orf68, Slc22a4, Slc10a2, Idi1, Arhgap26, Cyp1a1, Olr59, Fahd1, Rtn4rl1, Fam89a, LOC102546572, Dnajb9, Ddit4, Maff, Ireb2, Arhgap6,
Cib2, Epha2, Tmem64, Ctsl, Adamts7, Pde4dip, GM14744, Rrs1, Pde4b, Ppfibp2, R3hdm2, Snrpb2, Nfix, Ccdc86, Elapor1, Klf6, Rassf8, Sult2a6, Tut4, Slc25a23, Insig2, Otub2, Crem, Noct, Wsb1,
Psph, Asap2, Nutf2, Gnat1, Mup4l1, H2AW, Slc13a4, Ak4, Eva1a, Sqle, Eef1akmt2, Afmid, Gnl2, Tsr1, Amotl2, Nim1k, Cux2, Adh4, Eif1a, Arrdc3, Trmt61a, Ptprj, Cdc50b, Stx2, Clic4,
Aass, Tmt1b, Inhba, Got1, Sds, Ppm1k, Rb1, Fdft1, Gucy1b2, Ciapin1, Phgdh, Irf6, Igf2bp3, Hhex, Akr1b7, Slc20a1, Pptc7, LOC102550246, Lims2, Id2, Gtpbp4, Zfp467, Slc46a3, Znrf1, Tppp,
Ackr4, Abhd2, Omd, Nupr1, Cgrrf1, Gck, LOC100911627, Asb5, C1h11orf24, Dglucy, Anks4b, Rab40b, Fzd4, Nampt, Fnip2, Dram1, Ip6k2, Psd3, Mgat2, Prlr, Ppif, C18h18orf54, Ccn2, Hamp, RGD1559600,
Ppp2r1b, Cgn, Sfxn5, Stxbp6, Tcea3, Tspan8, Abhd5, Cdc42ep4, Zfand2a, Nectin2, Eri2, Slco1a4, Casp12, Slc25a25, Ppp1r3b, Slc22a30, Ctps1, Nacc2, Ddb2, Reps2, Ggps1, Irx1, Gar1, Nr1h4, Ppp2r5e,
Inpp5f, Plekhb1, Veph1, Gpm6a, Tor3a, Azin1, Myo1b, Msmo1, Lyst, Hyls1, Dhcr7, Cyp1a2, Slc25a15, Cyyr1, Nudt4, Zfyve21, Extl1, Tcf7l2, Ablim3, Pard3, Tpst1, Ubac1, Phldb2, Tmem150a, Yeats4,
Rcbtb1, Eif4e3, Cgnl1, Mapkapk2, Pitpnc1, Sdad1, Heatr1, Sesn2, Ppp1r14a, LOC100912167, Nt5e, Arhgap42, Map2k6, Asl, Arhgef19, Rdx, Mdfic, Palmd, Slc35d2, Klf12, Abhd13, Trim36, Rab30, Mid1ip1, Palm2akap2,
Bcl6, Ppp4r2, Chlsn, Abtb3, Mme, LOC102554026, Trmt6, Lgsn, Shf, Hsd17b7, Slc22a8, Slc16a6, Gprc5c, Spink1, Slc6a9, Sorl1, Gpam, Tsku, Unc5cl, Gbp7, Carhsp1, Slc29a1, Pld1, Riox1
